Organism: Homo sapiens
Source: Enrichr library LINCS L1000 Chem Pert Consensus Sigs
Set type: genes differentially expressed after treatment with a drug or compound
Resource: https://maayanlab.cloud/sigcom-lincs/#/Download

Up-regulated or higher (248):
ACAT2, ACLY, ACTN1, ADCY2, AGT, AGTR1, AHR, AKAP12, ALDOC, ANXA2, AOX1, AP1S2, APOC1, ARMCX1, ARPP19, ASPH, ATP2A2, AZGP1, B3GNT2, BCAS3, BCL11B, BEX4, BHLHE40, BLVRB, C1RL,
C3, CCDC6, CCL2, CD163, CD36, CD3D, CD9, CFB, CHGB, CHI3L2, CHRDL1, CLDN7, CLGN, CLU, COCH, COG7, COL4A5, COPS7A, CPA3, CPE, CRISP3, CSF1R, CST3, CSTA, CYB5A,
CYBA, CYCS, CYP4B1, CYP51A1, DBI, DDIT4, DES, DHCR24, DHCR7, DLG5, DNAJC12, DOCK4, DPYSL2, DUSP3, EBP, EDNRA, EIF2AK3, ELOVL5, ELOVL6, ENO2, EXOSC4, FABP5, FADS1, FADS2, FAR2,
FBXO11, FCGBP, FDFT1, FDPS, FGG, FHL1, FLNA, FMO5, FN1, FPGS, FST, FXYD3, GALNT3, GDF15, GFPT2, GLUL, GPM6B, GSTA4, HACD1, HDGFL3, HHEX, HMGCR, HMGCS1, HPGD, HS2ST1,
HSD17B7, HSPB8, ICA1, ICAM1, IDH1, IDI1, IER3, IGFBP2, IL6ST, INSIG1, IRS2, ITK, KCNMB1, KCNS3, KCTD3, KDM5D, KRT19, LDLR, LGALS1, LMCD1, LPIN1, LRIG1, LTBP1, LTF, LXN,
LYZ, MAFB, MAGED1, MAGI2, MANSC1, MARCKSL1, MB, MEIS1, MEIS2, MINDY1, MLC1, MLF2, MLPH, MMD, MOAP1, MS4A6A, MSMB, MSMO1, MT1F, MT1X, MT2A, MUC5AC, MXRA7, MYBPC1, MYO5C,
NDFIP1, NEU1, NGRN, NIP7, NOP10, NPY, NPY1R, NSDHL, NTS, OAT, OBSL1, PCP4, PDLIM3, PGC, PHLDA1, PHYH, PIH1D1, PLCB1, PLCXD1, PLEKHB1, PLN, PON2, PON3, PPM1H, PPP3CA,
PRKCB, PRUNE2, PSCA, PTER, PTP4A3, PYCARD, QPCT, RAMP1, RFC2, RGS4, ROBO1, RPS4Y1, RRAGD, RRS1, S100A9, SC5D, SCAND1, SCD, SCG2, SCG5, SCNN1A, SELENOP, SELENOT, SERP1, SERPINA3,
SERPINF1, SEZ6L2, SH2B3, SIAH2, SLC15A2, SLC19A2, SLC27A2, SLC2A10, SLC43A3, SLC44A4, SLC67A1, SOAT1, SORBS1, SORD, SORT1, SPINT1, SPRY2, SQLE, STEAP1, STEAP3, STUB1, STXBP2, SUCLG2, SULT1A1, SVIL,
SYNM, TBC1D8, TCEAL9, TIAM1, TM7SF2, TMEM123, TMEM158, TMEM267, TNC, TNFAIP2, TOR1AIP1, TP53, TRIB2, TSPAN13, TSPAN8, TSPYL4, TSPYL5, VAT1, WLS, WSB2, WT1, ZNF331, ZNF43

Down-regulated or lower (244):
AREG, CA4, SLC38A1, AMOTL2, S100A7, SWAP70, MPPED2, SH3GL3, PRL, ZEB1, ALDOB, SLC47A1, CDC42EP3, DLX5, CAV2, DNMBP, KLF5, TRPM3, ACTR1A, CEP70, STK17A, PDGFRA, CCNB2, CALB1, CTSA,
ENPP2, SERPINE1, DNAJB1, PRKCZ, TLE4, SRGN, FGFR4, COL5A2, ALDH8A1, TCF4, CALCOCO2, ARHGAP44, FGFR3, SUCLA2, FBLN1, BPGM, WWP2, SPOCK1, HAPLN1, LOXL2, TXNRD1, EPN2, TDP2, MECOM, NDNF,
ATP9A, SCGB1D2, NRN1, PLCE1, RBP4, RIDA, SERPINB6, NOTCH3, CDH16, MGP, MGLL, NDRG1, DNAJB6, PALM, CCL5, PTDSS1, MKKS, CST6, MET, CLCA1, NUP85, BHMT2, LOX, ASRGL1, DZIP1,
PLA2G2A, PDE1A, SLC3A1, CTSL, PBLD, COMP, HOXB7, AKR1C3, UGT2B17, RGCC, TXN, STC2, CDA, AKR1C2, NID2, MMP12, CNIH4, ZDHHC6, HOXC6, ACAA2, YWHAB, JCHAIN, MICU1, OLFM4, GAREM1,
CILP, MRPS31, SNAI2, SOD3, CPS1, DNASE1L3, PGAM1, LTBP2, HOXC10, CA2, GAS6, ANO1, ACSL5, CNTNAP2, COL3A1, FBN1, VTCN1, FABP1, SYT17, KIF20A, AUTS2, PTCH1, PLPPR1, ANK3, ID3,
SFRP4, TNIP1, DAXX, NAT1, ITGA6, P3H2, GBA3, IDO1, KRT17, LAMB1, RAB40B, RECK, EGLN3, ADGRF5, ADIRF, BMP6, BRD8, DNAJC15, GLT8D2, TALDO1, CXCL14, IGLL1, CIAPIN1, SULT1C2, NVL,
PTPN3, GRHPR, ATP1B3, AKR1C1, MME, NCDN, SEC62, PLEKHA1, FUBP1, ATG3, PLS3, CADM1, VSNL1, IPO13, IGFBP6, BST2, PTGIS, ERLIN1, UGT8, AOC1, CLEC2B, FIS1, FXYD2, BTBD3, AMIGO2,
GRB14, CCDC198, ATP5IF1, PCCA, GSTM3, SUCLG1, PAEP, SUV39H1, LGALS4, RBKS, VPS35, SCGB2A2, DNAJB2, CEACAM1, GPRC5A, KRT14, PLAAT3, FABP4, SNX7, MMP3, LDHB, WNT5A, ORC5, THSD7A, EPS8,
SEH1L, FGF9, LITAF, RNF186, GADD45B, APBB2, ZNF536, CAV1, PID1, ADM, LARS2, CA12, COL1A2, NUDT2, ERBB2, THY1, DCTN3, RBM34, PVALB, EFHD1, ISLR, SAP18, TSPAN5, TNFRSF11B, NR3C2,
CCDC86, GOLGA8H, ENO1, STAP1, IFI27, GALNT11, PLCL2, SPINK4, BAD, ADH5, LPAR1, SLIT2, DEFB1, HILPDA, SPINK2, EBNA1BP2, PCK1, IMPA2, ADGRG6

Gene list: L-755507
